Genes Up-Regulated In Cerebellum Of 5 Week Old ATXN1[82Q] Vs WT GSE122099
Mus musculus, Enrichr library HDSigDB Mouse 2021

Study: GSE122099
Set type: gene signatures collected for Huntington's disease research
Resource: https://www.hdinhd.org/

Genes (101):
Mturn, Slc7a2, Shfl, Ntng1, Fmod, Bmp1, Slc7a11, Slc17a8, Meg3, Adgrg1, Bmf, Tyro3, Nrg1, Bcan, Colec10, Nnat, Thsd4, Col6a1, Col6a2, Sned1, C1qa, Isoc1, Creb5, Srebf1, Ntsr2,
Fgfr1, Cdon, Coch, Ankrd45, Gprin3, Pde1c, Lgi3, Kcnq3, Pla2g7, Cx3cr1, Sytl2, Cirbp, Hrk, Limd2, Csf1r, Adamts18, Pfpl, Tprkb, Prg4, Pcdh7, Abca1, Gfap, Lhfpl2, Gjb2, Galr1,
Vwa7, Apod, Bahcc1, Itgax, Polr2a, Map3k20, Mrc1, Cemip, Sema3a, Ccdc3, Clu, Atp1a2, Casp3, Eif2ak2, Jarid2, Mmp12, Cbln1, C1qc, Ext1, Lrrn1, Unc5b, C4b, Padi2, Agt, Tbc1d22b,
Mxra7, Tenm2, Xkr4, Bach2, Mmd2, Tnfrsf12a, Slc6a5, Gja1, Apoe, Ccn3, Nol3, Mcam, Ryr3, Itm2c, Slitrk3, Odf2, Atp8b2, Gprasp1, Leng8, Ptprn, Mtcl2, Galnt15, Sipa1l1, Ccdc120, Pappa,
Itpkb
